Organism: Homo sapiens
Source: Harmonizome dataset CMAP Signatures of Differentially Expressed Genes for Small Molecules
Set type: small molecule perturbation
Association: gene-small molecule associations by differential expression of gene following small molecule perturbation
Measurement: gene expression by microarray

Increased expression (100):
ADAM22, AKR1C4, AKT3, ALDH2, ALDH3B1, ANO2, APOC4, APOM, BCL2, BLTP3B, C10orf95, C2, CA5BP1, CARD10, CASP1, CASP2, CASP4, CCDC28B, CCDC85B, CCR9, CHAT, CHRNB1, CHRNB2, CLDN10, COX6A2,
CPED1, CPS1, CRAT, CT62, CTSZ, CUL7, CYP26B1, DCN, DNMT3L, EFNA3, EGFR, ELAVL3, EMX1, ENTPD2, FAM131A, FBLN1, FZD9, GAL3ST4, GDPD5, GRM6, HES2, HFE, HLA-DPA1, HMGA1, IFNW1,
ITGAX, KCNA5, KCNAB1, KRT19P2, KRT31, LHX2, LLPH, MAN2A2, MID1, MS4A1, MTMR7, MTSS1, NABP1, NFIB, NR2E3, OAS1, OAS2, PHLPP2, PHYHIP, PKD1L1-AS1, PLXNC1, PREX2, PTCRA, RIMS3, RMND5A,
RPS6KA2, RUNX3, SCN10A, SCNN1A, SCNN1B, SDC2, SDC3, SETBP1, SLC12A4, SLC16A5, SNRK, SUGP1, SYCE1L, TASL, TBC1D2, TK2, TREX1, TRPV6, TSC22D4, USP2, VAMP2, VDR, VGF, VHL, ZNF440

Decreased expression (98):
ADAP2, ALG12, AOPEP, ASCC2, ATP6V0A4, BAHCC1, BTBD8, CABYR, CACNA1H, CCDC9, CDK20, CDK3, CFAP45, CLN6, CLUHP3, CORO1A, CST6, CTDP1, CUL9, CUZD1, CYP1A1, CYP26A1, DDIT3, DGKE, DNMBP,
DNMT3A, EGLN2, ERMAP, F3, FAM204A, FAM53B, FBRS, GCHFR, GINS3, GTF3C5, H1-4, H2AC16, H2AC18, H2BC10, HIVEP3, HOXC10, IFT81, IMPACT, KANSL1L, KDM5C, KLF2, LINC00597, MAGI1, MBTPS2, MICAL3,
MRM1, MTERF4, NBEAL2, NR1H3, OLFML2A, PARP16, PDLIM2, PGPEP1, PIM2, PTDSS2, PTPRU, PYCR3, REEP4, RNF31, RPAP1, RPL13P5, S100A4, SCAI, SCD5, SCGB2A2, SIDT1, SIX1, SLC68A1, SRGAP2, STIM1,
STK16, STON1, SULT4A1, SYCP2, TAOK1, TBC1D19, TESC, TFAP4, TMEM121, TMEM254, TNFSF9, TNKS2, UAP1L1, USP27X, WDR76, ZBTB44, ZC3H3, ZNF16, ZNF286A, ZNF586, ZNF747, ZNF804A, ZSCAN26

Gene list: azaperone-3573
